Gene list: LRRC37A
Species: Homo sapiens
Database: Harmonizome dataset LINCS L1000 CMAP CRISPR Knockout Consensus Signatures
Description: leucine rich repeat containing 37A (NCBI Entrez Gene Database, 9884)
Link: https://ncbi.nlm.nih.gov/gene/9884
Set type: gene perturbation
Association: gene-gene associations by differential expression of gene A following perturbation of gene B
Measurement: gene expression by L1000 assay

Increased expression (249):
TXNDC9, TIMM22, DCXR, SCD, EIF1AY, PLK1, PTTG1, RRAGA, HOPX, ASPN, CAPG, DCK, PCLAF, GJA1, KDM5D, HILPDA, RPA3, POLE2, GSTO1, GINS2, CKS2, PCK1, CYB5A, XYLT1, HMGB3,
NDUFB6, CLCA1, TEX30, RGS10, FASN, SPINK2, DUT, RPS4Y1, FIS1, DHCR7, AP2S1, AKAP7, GPX1, SPINK4, GINS1, NTS, COG7, MCM6, MAD2L1, KCNJ16, RAC2, HTRA1, TIMM8B, CENPU, CDCA4,
NPR3, CAMK2N1, HPGDS, ATP6V1D, CDKN1B, FXYD2, PRPF4, WDR7, NME4, TMEM158, BIRC5, SPARC, ECI2, HPF1, WASHC4, PRKAR2B, LSM2, NUP37, MPC2, ASRGL1, CETN2, ACAT1, MRPL39, ACAT2, CCNA2,
SAR1B, SDHAF3, MDFIC, TENT5C, TMT1A, AKR7A3, MAT2B, ELOVL6, RMI1, FGFR3, SNRPG, TMEM126B, BANK1, PRIM1, AOC1, SLC17A3, TMEM14B, EVI2A, MMP1, GNAS, CALB2, PLGRKT, PLOD2, KRT20, FABP7,
EMP3, FST, NRGN, COMMD8, SIVA1, CLEC11A, DDX3Y, ACAA2, UQCRQ, SMAGP, NDUFC1, PFDN5, VAV3, SNRPD2, ATP5F1C, HADHA, TRAPPC2L, MGST3, REG3A, H2AX, ABHD10, SEPTIN11, C1QBP, RPS5, COPS4,
CA9, TMEM38B, VDAC3, ESD, SDC1, TPSAB1, ALDH1A1, SELL, LST1, PPBP, CDC45, ZFP36L2, PTPRD, ASB13, RLIG1, CCNF, LGALS2, PSMA2, STX8, NUDT21, PAFAH1B3, S100A8, PRKACB, DNTT, DUOX2,
COX5B, NDUFB1, ITGAE, NUSAP1, POLR2L, CIAO3, AKR7A2, PITX3, NCAPD3, STEAP1, SORD, VRK1, MSMO1, C1orf54, NPY1R, FAM162A, PLPBP, NHERF1, PIMREG, SLC47A1, TRMT2B, SLC6A8, COL10A1, H1-10, GNG10,
NOX1, EAF2, DAB2, RGS4, GAS1, POLE3, RAI14, TK1, NT5DC2, GOLM1, IFT52, OIP5, PCNA, NDUFA7, RWDD1, LRRC17, CDT1, SALL1, ASF1A, LSM1, IGFBP5, ANXA1, ITGB3BP, PDZK1, EMX2,
MPHOSPH6, MAP7, INSIG1, CRLF3, CMC2, MT1E, MYCN, NDUFA3, ACO1, HMGB2, CXCL12, NEK2, NDUFB5, COX7B, CCNB1, MED7, CAAP1, HMGCR, HMMR, REG1B, DCUN1D4, SLC4A4, DSCC1, NDUFAB1, RSL24D1,
PRDX3, LSM3, LEFTY1, RAD51, DTWD1, DNAJC15, DHRS9, ZDHHC6, COMMD9, FCER1A, GCA, TXNL1, OCRL, ADD3, RPL26L1, SLC2A4RG, TPGS2, CDKN3, CEMIP, FAR2, SNRNP25, LSM5, EAPP, QRSL1

Decreased expression (249):
MX1, IFI44L, HSPA1A, AKAP8, ISG15, IFI27, MAGEA3, IFI44, ATF3, BST2, LAMB3, SSBP2, SIK1, IFI6, CYP4B1, HMOX1, XIC, SEMA3C, MX2, MVP, MGLL, AMIGO2, G0S2, IFIT1, CD40,
FN1, CDKN1A, IRF7, AIM2, FABP4, CADM1, DUSP4, NR4A2, IGF2BP3, MYC, PDZD2, FOSB, TGFBI, EGR1, MET, PLCB1, ERBB3, HSPB8, XAF1, ABCG1, NBPF10, MT1M, HERC6, TNFRSF21, OAS1,
PELI1, NPC1, PIEZO2, SMC1A, CD55, INAVA, ZNF586, BTG2, LAMC2, SP100, ADGRG2, HBEGF, DOCK9, KRT14, GAB2, NEAT1, KYNU, L1CAM, LGALS3BP, KRT7, OAS3, BRD4, TENT5A, LEF1, MAGEA12,
THBD, ZBTB35, ADAMTS1, HEY1, GOLGB1, PEG10, PGGHG, KLF5, DYNLL1, DCLK1, ITPR3, CD163, LY6E, CCN3, LCP1, ASAP1, DHRS2, TRIM22, PRSS21, DDX60, KPNB1, NLGN4X, ACKR1, C1S, DNAJA3,
IFIH1, CXCL2, TGFBR3, TP63, IGSF3, PER1, PUF60, ATF4, SLC7A11, MLLT11, PRAME, CUX1, TMPRSS4, GAREM1, REEP1, P4HA2, CNPY3, CFB, PARP12, AHR, TFAP2C, AKR1C2, HMBOX1, QPRT, TM4SF1,
NOP2, CEACAM6, MMP2, TNNC1, ASNS, LY75, TSPAN8, CEBPB, FOSL2, POLDIP2, ROBO1, GABRE, KDM6A, SULT1A1, FGF13, TAC1, NVL, MAGEA1, COCH, ZC3H11A, CCL20, HSPA9, TNFAIP2, DKK1, TUBB2B,
RRAD, CRISPLD2, PTGS2, ITGA3, HECA, TSPYL5, IL6, FOLR1, S100P, MBNL2, PRSS23, PRRC2C, NEFH, IL6ST, ASS1, LY6D, MIR22HG, HS2ST1, SPRED2, ATF7IP, PPP1R15A, AOPEP, SFTPB, BMP2, SYNM,
ZFP36, PBX3, TAP1, NFKBIA, CXCL5, INTS3, NCOA1, APOLD1, ZNF281, TAX1BP1, HIC2, SF3B1, RFTN1, IFI35, CHST15, KLF7, TCIM, TBX3, ITPRID2, FTH1, PKP1, MGP, BIRC3, DGKD, CXCL10,
PHIP, LIMK2, ID1, NFATC3, DMXL2, CHD4, CHST2, DDX21, SLIT2, CTSH, CDA, MCM2, RGS13, GBP2, LAPTM4B, CCT3, PUDP, CDK5RAP3, NLRP2, TXLNA, EFNA1, MYRF, TBC1D8, SCUBE2, CLDN1,
DUSP5, OSBPL9, BTBD3, LUC7L3, GABARAPL1, RBPMS, DNAJB2, RBCK1, LYST, FEZ1, KRT17, DDX3X, SGCE, MCL1, CTSA, DMD, FHL2, NID1, COL4A6, SENP6, FOXO1, C4BPA, RGCC, EIF2B5
